(R)-Verapamil (hydrochloride)_NCI-H661
Homo sapiens, Harmonizome dataset Tahoe Therapeutics Tahoe 100M Perturbation Atlas

(R)-Verapamil (hydrochloride) perturbation in NCI-H661 cell line (Tahoe Therapeutics)

Set type: drug perturbation
Association: gene-drug perturbation associations by differential expression of gene following drug perturbation
Measurement: gene expression by RNA-seq

Increased expression (100):
CDH6, ERBB4, UACA, CDH10, COL11A1, CADM2, FOXP2, RBMS3, HDAC9, SAMD4A, TOX, TENM3, RALGAPA1, CTNNA2, PCLO, ANK2, MEIS2, MBD5, DOCK5, KCTD16, PARD3B, CDH19, USP25, SMYD3, LPIN2,
GREB1L, TTC3, FN1, DSCAM, ARHGAP24, SIPA1L1, CTNNA3, SMG1, ELOF1, PBX3, ZEB2, CNTN6, ZC3H12B, SPIDR, ZSWIM6, NCOA1, AGAP1, ATXN1, ARID1B, USP9X, ZFHX4, FER, RAPGEF2, FBXL17, ERRFI1,
PCDH7, NHSL1, AUTS2, INTS6, WWC2, MED12L, GPC4, USP34, PCDH9, CDC42BPA, KDM4C, CAMTA1, IGF2BP3, SLC44A5, RERE, SGCG, CHD1, SMAD6, TBL1X, RCOR1, PCDH18, NEBL, PRELID2, WNK1, BLTP1,
CLIC4, CPNE1, DDAH1, NALF1, TANC1, LRMDA, CABLES1, ARFGEF1, PRTG, SERTAD2, EFNB2, INPP4B, BMPR1A, ERCC6L2, TRIM2, EIF4G3, PITPNC1, CSRNP3, NTM, ARID1A, TIAM1, MCL1, ANO6, FRYL, FKBP5

Decreased expression (100):
VIM, PTMA, HSPA5, TOP2A, PABPC1, PEG10, TMSB10, MKI67, HSPD1, TMSB4X, HSP90AA1, HSP90AB1, CENPF, RPS16, NUCKS1, HNRNPA2B1, ARL6IP1, SPAG9, RPS6, HNRNPU, SRP54, ZNF292, TRIO, HSP90B1, CENPE,
G2E3, PFN1, MATR3, ATP5F1B, GNAS, IMMP2L, ACTG1, KPNB1, RAD21, YWHAB, ANXA2, CALR, CKAP2, COL1A2, MRPS30, HMGB1, ZFAND3, ADAM9, SF3B1, NAP1L1, PGAP1, COL3A1, YES1, GPC3, YWHAE,
TPX2, RTN4, TPT1, NRG1, THBS1, GAPDH, PSMA7, BMPR2, PPP1R12A, SF3B2, POTEF, NOP58, RPLP1, PRKDC, MDK, SMC4, YBX1, RPL35A, EEF2, DEK, RPS27A, HMGB2, CAP1, KIF4A, NUSAP1,
EMP1, PDIA6, NPM1, PTGES3, PNISR, YWHAZ, MARCKS, TSC22D2, SRPK2, SRP72, ENAH, CKAP5, H1-0, ANKRD11, KMT2C, HNRNPH1, PDIA3, IGF1R, ERC2, SNX6, NFKBIA, RPL19, DDX56, CANX, ENO1
